LJP006 MDAMB231 24H-torin-1-0.12
Homo sapiens, Enrichr library LINCS L1000 Chem Pert

Set type: genes differentially expressed after treatment with a drug or compound
Resource: https://clue.io/

Up-regulated or higher (53):
- ABCC3 (ATP binding cassette subfamily C member 3)
- ABLIM1 (actin binding LIM protein 1)
- AHNAK2 (AHNAK nucleoprotein 2)
- ALDH1A3 (aldehyde dehydrogenase 1 family member A3)
- ANOS1 (anosmin 1)
- BEX3 (brain expressed X-linked 3)
- BHLHE41 (basic helix-loop-helix family member e41)
- BIK (BCL2 interacting killer)
- C1QB (complement C1q B chain)
- CD52 (CD52 molecule)
- CD55 (CD55 molecule (Cromer blood group))
- CD59 (CD59 molecule (CD59 blood group))
- COL4A2 (collagen type IV alpha 2 chain)
- DEPP1 (DEPP autophagy regulator 1)
- DEPTOR (DEP domain containing MTOR interacting protein)
- FN1 (fibronectin 1)
- FSCN1 (fascin actin-bundling protein 1)
- GAA (alpha glucosidase)
- GPRC5B (G protein-coupled receptor class C group 5 member B)
- GUSBP3 (GUSB pseudogene 3)
- HPGD (15-hydroxyprostaglandin dehydrogenase)
- ICAM1 (intercellular adhesion molecule 1)
- ITGAV (integrin subunit alpha V)
- KDM5B (lysine demethylase 5B)
- LAMP2 (lysosome associated membrane protein 2)
- LDLR (low density lipoprotein receptor)
- LXN (latexin)
- MAFF (MAF bZIP transcription factor F)
- MSMO1 (methylsterol monooxygenase 1)
- MYC (MYC proto-oncogene, bHLH transcription factor)
- MYRF (myelin regulatory factor)
- NOP53 (NOP53 ribosome biogenesis factor)
- OBSL1 (obscurin like cytoskeletal adaptor 1)
- PALLD (palladin, cytoskeletal associated protein)
- PDLIM5 (PDZ and LIM domain 5)
- PIK3IP1 (phosphoinositide-3-kinase interacting protein 1)
- PODXL (podocalyxin like)
- PRKCQ (protein kinase C theta)
- PROS1 (protein S)
- RALGDS (ral guanine nucleotide dissociation stimulator)
- RESF1 (retroelement silencing factor 1)
- RPS6KA2 (ribosomal protein S6 kinase A2)
- RTN2 (reticulon 2)
- SFRP4 (secreted frizzled related protein 4)
- SQSTM1 (sequestosome 1)
- SULT1C2 (sulfotransferase family 1C member 2)
- TM4SF1 (transmembrane 4 L six family member 1)
- TNNT1 (troponin T1, slow skeletal type)
- TPM2 (tropomyosin 2)
- TPP1 (tripeptidyl peptidase 1)
- VNN1 (vanin 1)
- VWF (von Willebrand factor)
- WT1 (WT1 transcription factor)

Down-regulated or lower (21):
- ALB (albumin)
- GGH (gamma-glutamyl hydrolase)
- NEBL (nebulette)
- PCNA (proliferating cell nuclear antigen)
- DONSON (DNA replication fork stabilization factor DONSON)
- MYBL2 (MYB proto-oncogene like 2)
- HIGD1A (HIG1 hypoxia inducible domain family member 1A)
- PCOLCE2 (procollagen C-endopeptidase enhancer 2)
- BLNK (B cell linker)
- ACAT1 (acetyl-CoA acetyltransferase 1)
- KCNJ15 (potassium inwardly rectifying channel subfamily J member 15)
- AREG (amphiregulin)
- LTF (lactotransferrin)
- PEG10 (paternally expressed 10)
- CXCL14 (C-X-C motif chemokine ligand 14)
- PCDH9 (protocadherin 9)
- MECOM (MDS1 and EVI1 complex locus)
- FABP1 (fatty acid binding protein 1)
- CENPU (centromere protein U)
- MX1 (MX dynamin like GTPase 1)
- UCHL1 (ubiquitin C-terminal hydrolase L1)
